LIVF001-016
Homo sapiens, Enrichr library LINCS L1000 Chem Pert Consensus Sigs

Set type: genes differentially expressed after treatment with a drug or compound
Resource: https://maayanlab.cloud/sigcom-lincs/#/Download

Up-regulated or higher (247):
SERPINE2, GNLY, COL6A2, MEOX2, CTSB, PCNA, SERPINA1, LYN, EYA2, RRM2, GULP1, PRSS12, F3, SFN, SPARCL1, BAALC, BDNF, CDC20, KLRD1, PPM1H, PDZD8, HOXB7, CPM, SULT1C2, TFRC,
RASGRP1, GMPR, GCC2, POLE2, DUSP6, AGR2, SNAP23, MCTP2, TARP, HAPLN1, CD69, RGS4, HPGD, TYMS, ATP1B3, FASN, HOXB6, SESN1, MARCKS, CEACAM1, PSMF1, GATA2, ACSL5, RCN1, HOPX,
SFRP4, STAP1, ZC3H12A, LGALS3, FEN1, SMAD7, RBBP7, TSPAN8, EBP, TCTN1, PCLAF, GINS1, ANPEP, MCM6, EFR3A, PROM1, CDC42EP3, HAT1, STT3A, NLRP2, MTERF3, PTPN3, MAST2, JAG1, KCNJ2,
SMPDL3A, SERINC5, DKK1, PGAM1, GNAI1, BICC1, CHST2, CHI3L1, MCM4, NPR3, TNFSF4, CHAC1, ELOVL5, MCM5, ISL1, QPRT, NOTCH1, VLDLR, CALR, GLIPR1, LGR5, REXO2, MGAM, KRAS, CHP1,
OVGP1, CRLF1, LRRC17, ID3, PRSS3, GGH, SLC7A1, SNAI2, SLPI, ERG, EPHX1, S100A11, ALDH1A1, PTGER2, RPIA, CD320, KCNK1, ASRGL1, CD160, RBM7, NQO1, CCNF, S100P, MNAT1, NELL1,
NUSAP1, IL33R, COL3A1, ITM2A, APOE, ABCB1, CCL4, SCGB2A1, FZD6, PLBD1, ERGIC2, HOXA10, DTL, NTS, ATP9A, ZWINT, AKR1B10, STXBP6, CYP24A1, ABCC4, HGF, FKBP1B, PRKCQ, GINS2, MRPS16,
YTHDF1, LAPTM4B, OAT, RGS5, CD34, IQGAP2, RGS1, COL21A1, PRKACB, SLC4A4, KLRK1, DLGAP5, SGCB, PTCH1, UXS1, HSPA12A, LPAR1, DLK1, KDELR3, SEMA5A, CCL20, RBP4, ARFGEF1, IFNG, CRABP1,
FKBP1A, SLF2, AGPAT2, P2RY14, SPP1, GNAS, TWIST1, BCL2A1, TM9SF3, DNAJB6, ID1, GCNT3, COLEC11, ADAMDEC1, ANXA1, ABHD3, CD38, ZNF423, LIMS1, KRT23, LAMC1, GZMB, ADGRL2, FOXA2, IMPA1,
LGALS1, DOK4, FABP7, SCN3A, S100A9, MCM2, ADAM19, LGMN, COL9A3, WIF1, IL2RB, MMP12, SPDEF, GALNT6, CLDN10, MME, TSPAN5, TESC, MMP9, BTG2, SAMSN1, WFDC2, SLC26A2, PDGFRA, EDN3,
CFB, SERPINB4, CYP2C18, TOX, ENC1, MICAL2, RAB22A, AKR1C3, SQOR, CENPU, PLTP, EFHC2, S100A7, SOX17, FSD1, FCER1G, GZMA, DNAJA3, HELLS, HEY1, SGK1, PRIM1

Down-regulated or lower (246):
ACD, ADAMTS1, ADARB1, ADGRG6, ADI1, ADPRM, AGO3, AK2, AKAP8L, AKR7A2, AKR7A3, APEX1, APOD, AREG, ARHGEF10, ATP5ME, ATP6V0B, ATXN7, AVL9, AZGP1, BACE2, BEX1, BLNK, BTG1, BTN3A3,
CALD1, CAST, CCNB1IP1, CCR2, CD55, CD99, CEP68, CFD, CHN1, CHTOP, CLU, CNPY3, COCH, COLEC12, COQ8A, CPE, CPS1, CREB1, CREB3L2, CREM, CRTC3, CSF1R, CSGALNACT1, CX3CL1, CXADR,
CXCL10, CXCL11, CXCL13, CXCL9, CYFIP1, CYTH4, DAAM1, DACH1, DCLK1, DEPP1, DHRS2, DNMT3A, DPP8, DPYSL2, DSP, DUSP5, E2F2, EFEMP1, EFNA1, EMP2, ERBB4, FAM13A, FAM193A, FBXL5, FKBP5,
FLNB, FST, GAB2, GATA6, GBP1, GBP2, GLUL, GPM6A, GPX3, GSTM3, GSTT1, HACD3, HAUS3, HERC5, HLA-B, HLA-C, HLA-F, HLA-G, HNRNPH3, HPCAL1, HSD17B1, HSPA4L, IFI44, IFI44L, IFIH1,
IFIT1, IL6R, IL6ST, IL7R, INSM1, IRS2, ITGAE, JCHAIN, KANK1, KBTBD11, KCNN4, KCTD12, KIDINS220, KLF6, KLF9, KRT7, KYNU, LAP3, LRRC15, LSM5, LXN, MAP1B, MAP3K5, MAP7, MAPKAPK3,
MCL1, MCTP1, MCUB, MED28, MEF2C, MGP, MOCOS, MSRB2, MX1, MXI1, MYCL, MYLK, MYO6, NDRG1, NELL2, NEUROD1, NFIB, NOTCH2, NOVA1, NR4A2, NREP, OBSL1, OPN3, OXA1L, PBX3,
PCF11, PCP4, PDE2A, PDE4B, PEBP1, PFDN4, PGGHG, PIP, PLEKHB1, PLP2, PLXDC1, PODXL, POLI, PPL, PPP2R5E, PSMB9, PTP4A3, PURA, RAD51C, RADX, RAMP3, RAP1GAP2, RASA4, RBM47, RBPJ,
REEP1, REXO5, RFC5, RLN2, RNASE2, RNF128, RPS4Y1, RRAGC, RREB1, RRS1, RTN1, RTN4, RUBCN, SAMHD1, SASH1, SCGB2A2, SH3BGR, SH3YL1, SIK1, SIRT3, SLC12A2, SLC25A6, SLC2A5, SLC31A2, SLC38A1,
SLC39A14, SLC39A6, SLITRK5, SMAD3, SNAPC3, SNCA, SORBS2, SOWAHC, SOX9, SPOCK2, SRD5A1, STC1, SUMO3, SYNM, TAP1, TBC1D4, TBC1D9, TDRD7, TFF1, TFPI2, THBD, TIMP3, TIPARP, TJP2, TLR4,
TM4SF1, TM7SF2, TMEM158, TMEM176B, TRAPPC3, TSPYL4, TTC39A, TXNIP, UGT2B15, USP34, USP7, VEZF1, WASF1, WASF3, YME1L1, ZFPM2, ZHX2, ZKSCAN1, ZMIZ1, ZNF165, ZNF395
